Gene list: Crispr Non-Canonical Nucleosome Baf GSE129846 11
Species: Mus musculus
Database: Enrichr library RNAseq Automatic GEO Signatures Mouse
Study: GSE129846
Set type: genes differentially expressed between conditions of a GEO RNA-seq study

Up-regulated or higher (250):
Rbpj, Mrto4, Wdr75, Stk38l, Rrs1, Cct2, Gtpbp4, Snrpd1, Timm44, Aars1, Mcm2, Rcc2, Nutf2-ps1, Hspa9, Syncrip, Cks2, Ap3s1, Ftsj3, Slc5a3, Ptprs, Hmgn5, Angptl2, Noazfp, Ppid, Hnrnph1,
Nup93, Hells, Fh1, Irf8, Mt2, Rpl10a-ps1, Slc39a8, Hnrnpa3, Mif, Smyd2, Odc1, Psmd1, Gatm, Mrpl2, Ybx1, Mthfd1, Wdr43, Gar1, Ruvbl1, Set, Ssrp1, Pus7, Fubp1, Suclg1, Sdad1,
Cpd, Hnrnpa1, Cars1, Mars1, Erh, Eef1d, Pals2, Shmt2, Eif4a-ps4, Timeless, Adarb1, Tars1, Ide, Larp1b, Lta, Pabpc4, Eif4e, Mt1, Tardbp, Pebp1, Spp1, Rpl14-ps1, Vldlr, Tfrc, Npm1,
Hmgn1, Nmt2, Gm15387, U2af1, Ranbp1, Parp1, Zfas1, Sem1, Rpl21, Rgs16, Rabggtb, Rpl7l1, Basp1, Ctps1, Gars1, Fkbp4, Mcm4, Gspt1, Rps2, Sumo3, Eif2s1, Slc7a5, Rplp2, Srsf3, Metap1,
Chchd10, Yars1, Nop58, Uap1, Slc7a1, Slc3a2, Rbbp7, Gnl2, Pa2g4, Mnat1, Cct5, Eef1g, Fbl, Lyar, Ipo7, Snrpf, Marcksl1, Cct3, Rps29, Tomm40, Slc25a5, Tube1, Mcm6, Eprs1, St13,
Pla2g12a, Rps15a, Eif2s2, Mthfd2, Srsf7, Sars1, Mcm5, Gsto1, Iars1, Impdh2, Fam98b, Nsun2, Hax1, Hmgb2, Ccl4, Hspa5, Eif3c, Pdia6, Hnrnpa2b1, Bzw2, Sec61g, Eif4a2, Nolc1, Tgm2, Tubb2b,
Lmnb1, Etf1, Tnfrsf8, Hsp90ab1, Umps, Ran, Pde7a, Abce1, Rpsa, Rps8, Ppan, Rdx, Kdm5d, Myb, Snrpa1, Ccl3, Snrpd3, Asns, Hmgn3, Trap1, Lig1, Gcsh, Hnrnpab, Ddx3y, Lars1,
Mcm7, Epcip, Cycs, Hsf2, Ybx3, Slc4a11, Morf4l2, Rpl36a-ps2, Cct7, Phgdh, Phf10, Rpl35, Atf4, Nucleolin, Hnrnpdl, Tec, Cnn3, Sod1, Lsm4, Nap1l1, Park7, Ncf1, Topbp1, Tfdp1, Ivns1abp,
Ldhb, Rbm17, Hspd1, Psat1, Rpl36al, Sms, Cct8, Mcm3, Gnl3, Ddx1, Lonp1, Dut, Bcat1, Rpl8, Ezh2, Tcp1, Xpot, Fabp5, Clpb, Gm7536, Nop56, Gm28661, Nars1, Prmt1, Sgk1,
Rps12-ps9, Cdca7, Srsf1, Noc2l, Anp32b, Ptma, Mrps10, Uhrf1, Ipo5, Nudc, Dtl, Mrpl23, Adsl, Hspe1, C9orf72, Atr, Cfap298, Nasp, Apex1, Rbmxl1, Zwilch, Smyd3, Mtf2, C1qbp, Anapc15

Down-regulated or lower (250):
9930111J21Rik1, 9930111J21Rik2, Abcg1, Abhd2, Ablim1, Adamtsl4, Add3, AI467606, Akna, Ap3s1-ps1, Arap2, Arhgap1, Arhgef11, Arhgef18, Arid5b, Arl4c, Atf7ip, Atp10d, Atp2a3, Atp8b4, Axin2, B4galt1, Bcl2l11, Bcl3, Bin2,
Btg2, Cacnb1, Capn2, Cblb, Ccnd2, Ccr2, Ccs, Cd27, Cd48, Cd8a, Cd8b1, Cdc25b, Cdc42se1, Cdipt, Cmip, Cmpk2, Ctdsp2, Ctsa, Cxcr3, Cyp2s1, Cyth1, Cyth4, Dgka, Dnah8, Dock2,
Dok2, Drc1, Dtx3l, Dusp7, E2f2, Ecm1, Eeig1, Elf1, Emb, Evl, Fam53b, Flna, Foxo1, Frmd5, Fry, Fut8, Gata1, Gata3, Gbp2, Gbp3, Gbp4, Gbp6, Gbp7, Gm2a, Gm8797,
Gna15, Gpld1, Gpr146, Gpr55, Gpr68, Gpsm3, Gramd4, Grb7, Gstt1, Gvin-ps6, Gvin1, Gvin2, Gvin3, Gvin4, Gzma, Gzmb, Gzmc, H2-T24, Hipk2, Hsd11b1, Ifi203, Ifi206, Ifi208, Ifi209, Ifi47,
Ifitm1, Ifitm2, Ifitm3, Ifnar1, Ighd, Ighm, Il10ra, Il18rap, Il1rl1, Il2rb, Il2rg, Ipcef1, Iqgap2, Irak2, Irgm1, Irgm2, Itgae, Itgb3, Itgb7, Itih5, Itpkb, Jak1, Jaml, Kat2b, Kbtbd11,
Klf2, Klf3, Klrk1, L1cam, Laptm5, Lasp1, Lats2, Lbh, Lfng, Lgals3, Lgals3bp, Lpp, Lrrc32, Lrrc8a, Lrrc8c, Lsp1, Ltf, Ly6c1, Ly6e, Mark2, Mndal, Ms4a4b, Ms4a6b, Mtmr3, Mxd1,
Mxd4, Myo1f, Myo1g, Nacc2, Napsa, Nfatc2, Nipal3, Nlrc5, Npc2, Nrp1, Nsd3, Oas3, Osbpl5, Pacs1, Parp12, Pbxip1, Pcyt1a, Pde2a, Pglyrp2, Pik3r5, Pim2, Pnrc1, Ppm1h, Ppm1l, Ppp1r9b,
Prkcq, Prkd2, Prkx, Ptk2b, Ptpn13, Ptpn9, Rac2, Rap1gap2, Rasa3, Rasgrp1, Rasgrp2, Rasgrp4, Rcsd1, Resf1, Rgs14, Rigi, Ripor2, Rnf213, Rnf44, Rom1, RP24-560O24.2, Rps6ka1, Rxra, S100a4, S100a6,
S1pr1, S1pr4, Samd9l, Samhd1, Sbk1, Selenop, Sell, Selplg, Serinc3, Sfxn3, Sh2d3c, Shisa5, Sike1, Slc12a6, Slc2a4rg-ps, Slfn1, Slfn5, Socs3, Sorl1, Sp100, Spn, Sting1, Stk10, Syt11, Tapbp,
Tbc1d20, Tbxa2r, Tcp11l2, Tecpr1, Tgfbr2, Tgtp1, Tgtp2, Tmem229b, Tmem63a, Tmem64, Tmem71, Tnfrsf26, Tor1aip1, Trib2, Tspan32, Txnip, Ube2h, Ube2l6, Vps37b, Vsir, Ypel3, Zbp1, Zbtb4, Zbtb42, Zdhhc18
